Organism: Homo sapiens
Source: Harmonizome dataset LINCS L1000 CMAP CRISPR Knockout Consensus Signatures
Set type: gene perturbation
Association: gene-gene associations by differential expression of gene A following perturbation of gene B
Measurement: gene expression by L1000 assay

Increased expression (250):
USP7, SLPI, PITX3, ABCG2, CLIC5, CNOT4, MBD1, CXCL8, S100P, ZDHHC6, SCGB2A1, PAPSS2, CA2, TACSTD2, LGALS13, GPRC5A, AHNAK, ELANE, GABRP, DHRS2, IGFBP4, ASS1, FXYD3, PLAUR, DEFB1,
HSPA1A, CHPT1, C3, NAV3, IFI27, MUC5B, RGCC, GUCY2C, CCN2, ABLIM1, CPM, CLDN8, NAT1, RGS10, CD55, ZFP36L2, PI3, TSPAN8, CA12, BLVRB, SERPINA5, TARP, LTF, ISG20, ATF3,
KLF6, GLOD4, AKAP12, FOXO1, MMP7, MX1, MTUS1, MAOB, SCEL, OLFML3, SLC18A1, CLEC11A, KLK6, TGM2, GLIPR1, NT5E, TFAP2C, TM4SF1, EMP1, CSTA, F2RL1, CES1, IL1R2, CCL20, SRGN,
CHST15, KLK10, MT1E, DLD, SEMA3B, GCNT3, NOLC1, GATA6, RCAN1, ABCA8, TNFAIP2, SCGB1D2, MYOF, MALL, MCL1, MMP19, WNT5A, CFD, PSAP, DAXX, PDCD4, PRSS23, RND3, ESR1, ARHGEF12,
SERPINB8, MT1HL1, CDA, ALOX15B, MT1H, KRT15, P4HA2, IL15, CEACAM1, MT2A, NDC1, E2F2, MARCKS, VAMP8, SLC2A5, S100A9, CDC42, SERPINB1, TST, PODXL, PMAIP1, NR2F2, MT1X, CTSG, ANXA2,
SYT1, HSPA8, GADD45B, KLK8, ASXL2, KLF4, FAM171A1, OSR2, SYBU, ELF1, ARID4A, HPGD, OPN3, FGG, CHEK2, AFF1, TP53I3, GAL, TM4SF4, EMP2, BEX3, STOM, CD59, AP1S1, CXCL5,
YAF2, CRYBG1, CFDP1, PSAT1, DKK1, DUSP1, S100A7, PRTN3, MSLN, CANX, TANK, RRAD, EIF5, ETHE1, DUSP5, MYRF, EIF6, MIR22HG, GHITM, GOLM1, PTGES, CEACAM7, MS4A3, CLTB, P2RX4,
IL1R1, MAFF, S100A10, CLCA4, GMFG, MED1, ARL14, MYB, ATP1A1, GFPT2, GRN, TFF1, MT1G, RHOF, BRINP3, DAPK1, CYP4B1, HSD11B2, SRSF5, STON1, DNAJB1, CRABP1, FA2H, EDN3, ALDH3B1,
NEDD9, DCN, SLC1A1, AZIN1, TFPI, EEF1A2, MAGEA4, CCDC68, EPS8L1, RTCA, SPR, PELI1, FOSL2, SMAD3, HIGD2A, ADAM10, PDPN, NXF1, FDX1, ITM2C, INSL3, DNAJB9, SAT1, SLC26A3, ANXA1,
EML2, TPD52L1, MSL1, ITGA5, ITPR3, WAPL, ALCAM, HOXC6, HOXB7, HERPUD1, TADA2A, SCGB2A2, H2BC5, MVP, RBM39, ERP29, FXYD5, NLRP2, RGS13, XPO7, FGB, GABPB1, EFEMP1, RELB, PALMD

Decreased expression (250):
GAPDH, POLG2, PCP4, GNAS, SYNGR3, CXCL9, LGALS1, FASN, PLEKHB1, PROM1, IDO1, CPE, ACKR3, PTP4A3, MN1, LSS, FGFR3, GUCY1A1, CDH3, CXCL14, LDOC1, GNG10, CCND2, CD320, GNG11,
SPINK2, MAP7, SERPINF1, SERPINI1, CHKB, ITM2A, ABHD17A, PFKL, WASF1, ABCA2, SV2A, PRKAR1A, DEGS1, CXCL10, IFRD2, PTK2, CNNM3, SPARC, POSTN, CIT, FHL1, GGH, FST, NMU, MXRA7,
EFR3A, STK39, TIMM22, PEG10, ARPP19, LYZ, SLC25A1, RHOBTB3, ADARB1, PFN2, PLCB1, FGL2, RCAN2, SQLE, TBC1D16, BCHE, RBL2, REG1A, FRZB, ATP6V0E2, ATP5F1E, NAA40, ADGRA3, ELN, SH3BGRL,
CST3, VEGFB, PRUNE2, COMP, TMEM47, PLOD2, SPOCK1, ADAMTS3, TNIK, HMGN3, COMMD8, DEAF1, PHTF2, GLS, COL9A2, CASP2, KCNS3, ATP2A2, F2R, TARDBP, PPP1R3C, GUK1, METTL5, ASPH, NRN1,
CBX3, ATP2A3, CALD1, PLN, EPHA4, NPTX1, TSEN2, FEZ1, LY6E, USP32P2, PAX6, HMGB3, KCTD14, QKI, DCAF16, GPX3, ACVR1, LDHB, DVL1, CXCR4, SEMA4C, PXDC1, SPART, CCDC85B, TSPAN12,
LMO3, CA11, NUP210, CAMK2B, LPCAT1, XYLT1, NACC2, PENK, SPTSSA, ZNF512B, SLC1A2, CCL19, ATP13A3, TGFB1, CRLF1, APPBP2, CSAD, SPRY1, RANBP1, HES1, RGS5, CTNND2, SRP9, GGT1, LIMD2,
NFIC, VIM, REG3A, ATG4B, PTGIS, FBN2, CD36, PPP3CA, RBM3, ITGA7, DEFA5, C1QTNF3, SLC37A4, HIP1, GOLGA8A, SLC25A14, EHD3, SMARCA1, ISYNA1, NIBAN1, LOC283683, GGTLC1, PTPRD, ATP5F1D, LRP5,
MYOC, SOCS2, RNASE1, BCAS3, NPLOC4, PKD2, MPHOSPH9, MAN1A2, UCHL1, NSMF, BSG, FAM13A, PMM2, SLC38A10, SRC, POLR2E, SFI1, RPS6KA5, HAUS3, GUCY1B1, SSBP2, ZBTB18, SNX10, LSM5, SLC24A3,
MED15, MARCKSL1, PCYT2, KLHL23, LAMA5, FAM8A1, UQCR11, BAD, FAAP100, ANP32E, RAPSN, GAMT, REG1B, CCZ1B, KCNE4, CDK2AP1, RUBCN, AUTS2, EPAS1, DEK, SLC6A8, ZNF692, DLGAP4, CCNI, DKFZP586I1420,
PITPNC1, RCN2, DUS1L, PIK3R1, CRY1, PSMC5, KRAS, SMURF2, PTHLH, SBF1, NKX2-2, DEFA6, KCNJ2, MXRA8, SCD, SAMD4A, SLC2A4RG, HPN, NAV2, OSBPL10, AKR7A2, TMT1A, NRSN2, TSPYL4, ACTL6A

Set: RHOH
ras homolog family member H. The protein encoded by this gene is a member of the Ras superfamily of guanosine triphosphate (GTP)-metabolizing enzymes. The encoded protein is expressed in hematopoietic cells, where it functions as a negative regulator of cell growth and survival. This gene may be hypermutated or misexpressed in leukemias and lymphomas. Chromosomal translocations in non-Hodgkin's lymphoma occur between this locus and B-cell CLL/lymphoma 6 (BCL6) on chromosome 3, leading to the production of fusion transcripts. Alternative splicing in the 5' untranslated region results in multiple transcript variants that encode the same protein. [provided by RefSeq, May 2013] (NCBI Entrez Gene Database, 399)
Link: https://ncbi.nlm.nih.gov/gene/399
